# CPC012 MCF7 6H-BRD-K21165668-10.0

Organism: Homo sapiens
Source: Enrichr library LINCS L1000 Chem Pert
Set type: genes differentially expressed after treatment with a drug or compound
Resource: https://clue.io/

Up-regulated or higher (17):
- ADH5 (alcohol dehydrogenase 5 (class III), chi polypeptide)
- BATF (basic leucine zipper ATF-like transcription factor)
- CACYBP (calcyclin binding protein)
- CHCHD7 (coiled-coil-helix-coiled-coil-helix domain containing 7)
- CIZ1 (CDKN1A interacting zinc finger protein 1)
- CLTA (clathrin light chain A)
- CRB1 (crumbs cell polarity complex component 1)
- DSG2 (desmoglein 2)
- EP400 (E1A binding protein p400)
- GRWD1 (glutamate rich WD repeat containing 1)
- IL6ST (interleukin 6 cytokine family signal transducer)
- ITGA2B (integrin subunit alpha 2b)
- LHCGR (luteinizing hormone/choriogonadotropin receptor)
- NAXD (NAD(P)HX dehydratase)
- NFIB (nuclear factor I B)
- NOTCH1 (notch receptor 1)
- ZC3H7B (zinc finger CCCH-type containing 7B)

Down-regulated or lower (9):
- AP1M2 (adaptor related protein complex 1 subunit mu 2)
- ARHGAP15 (Rho GTPase activating protein 15)
- AVL9 (AVL9 cell migration associated)
- CD164 (CD164 molecule)
- CEP135 (centrosomal protein 135)
- EPS8 (EGFR pathway substrate 8, signaling adaptor)
- GATA3 (GATA binding protein 3)
- LAMB4 (laminin subunit beta 4)
- MBD3 (methyl-CpG binding domain protein 3)
